# GSE89154 1 V 0 PROSCILLARIDIN HUMAN

Organism: Homo sapiens
Source: Enrichr library RummaGEO DrugPerturbations 2025
Set type: genes differentially expressed after treatment with a drug or compound
Resource: https://rummageo.com/

Up-regulated or higher (428):
PCDHB16, ADAM9, CAVIN1, PMEPA1, CRYBA1, ZNF34, AMN1, NEB, DOCK3, OVGP1, MORF4L1, CHRFAM7A, ANXA5, HSH2D, C1S, FNIP1, KIF5A, TIGAR, UBE2A, SERINC1, NPR2, HEG1, KDM5B, TBX21, RIOK3,
ZSWIM6, CCDC121, SPACDR, NPIPB13, ETF1, ARL4D, HNRNPH1, PUM1, DYNLL1, PGA4, BFSP1, TMSB4X, RAB5IF, PPM1D, TUBA1C, NCOA4, SELE, SLC22A24, ATP5MG, ELOC, KLK6, PPP2CB, PFDN2, FOS, TENT4B,
THAP1, CATSPERG, TMEM236, NPIPB4, YTHDC1, GPR156, SPAG1, FAM168B, JPT1, MOB1A, TUB, ATP6V1C1, NRXN2, ZNF410, SELENOK, COXFA4, IL12RB2, SURF4, RBM39, YTHDF2, CPNE5, EPB41L2, ASGR2, BAG3, LATS2,
CEMIP2, SSR3, TXNL4B, ATP1B3, HVCN1, PIP5K1A, KLHL15, G3BP2, GLS2, FBXW10B, NRDC, DENND5A, TRIM31, RANBP6, PALS1, ZNF143, LAMA2, PYGM, HMGCS1, AK6, MYH10, PHF24, DSCAM, SLC22A6, DUSP12,
CCT4, MXD1, APLP2, SEMA4A, DDX6, PSMB1, PPM1K, EPHA4, SDCBP, CEP44, UBE2H, RSPH10B2, SOD1, PSMB7, ZNF483, TUBB2A, PEA15, HMOX1, ZNF674, TSC22D3, CELF5, HAL, ITGA9, SLC31A1, GTF2B,
GPR137B, MRPS6, BTN2A1, LYPD3, FUCA2, IER2, UPP1, TNFRSF10D, MRPL40, MYL12B, SCML1, ARIH1, GPR15LG, MPZL3, MICA, YWHAQ, POMP, PSMD12, SOST, TNRC6A, MAPRE1, XIRP1, ARHGAP9, CFAP251, SOCS3,
MAP2K1, GARIN5B, NCR3, CTNNA1, TTC21A, RASL12, ABCC2, POTEF, ARHGAP26, DNHD1, DUSP10, CFB, CHRNA4, TM6SF2, CD55, COLEC11, GADD45A, CLDND1, TIMP1, CASS4, GOLT1A, LACTBL1, SDC4, CREB5, DRC11L,
FABP12, KDM6A, YWHAZ, PRKAA2, SLC22A25, COL3A1, OSER1, RBBP5, STX3, CFAP45, ATP1A4, MGME1, TMBIM6, KHDC4, TNFAIP3, IGLL1, PCMT1, GABARAPL1, TLR6, ARF1, CREBRF, PAPLN, RYR1, GDF5, CFAP53,
CREM, OAZ1, VANGL2, DNAI2, AFF4, NOCT, NANOS1, ITGB7, SLFN12L, RAET1L, CIMIP2A, EPAS1, UBE2D3, SLC6A19, NCEH1, CLDN6, ARCN1, SLC2A9, LAG3, CLU, PLAUR, CNN3, FUNDC2, GCH1, IL17F,
ASB2, SPTY2D1, GSDMB, RNF122, OGA, RBBP6, JARID2, SLC25A25, PRNP, ATP6V1A, POLG2, C20orf173, USP38, EMC7, GGCX, MGAM2, HPX, AGAP4, CHORDC1, HAP1, CCDC62, PPY, TCEAL9, GNAS, TEX28,
ERRFI1, AHNAK, TOP1, PHKG1, CLTC, RAB21, GOLGA7, ZC3HAV1, WDR47, GMNN, SRFBP1, ZNF75A, MYL12A, KLHL11, TMSB10, ATP5F1B, LAPTM4A, DOCK4, CCN2, AQP3, FBXO33, NFATC2, NAT8, COTL1, CLEC10A,
SYVN1, TRIM72, ZBTB11, INSIG1, SLC6A6, GPAT3, HSPA6, SERPINB9, INIP, PRDX1, ZBTB10, TBC1D15, SERPINE2, ASB10, CHKA, UBE2L3, PPP1R15A, LEFTY2, RTN3, ABI1, HBEGF, FBXO32, CHMP2B, PKD1L1, MUC13,
CALM1, YPEL5, JUN, BTG3, NR4A3, AREG, CD63, SYAP1, BEST1, RNASE7, BCL6, CHMP5, MYL6, HIVEP1, CLK4, ZNF622, TUFT1, IL6R, SEM1, DNAH2, DCLK1, ARL10, KLHL24, PPP3CA, ARL14,
RTN4, TAGLN2, CEP20, APOA1, ADM, DNAJB6, PRSS23, TRIB1, SPOCK2, PTAFR, CD4, LRRC8C, PIWIL2, NFYA, RIPK3, PPP2R2D, POTEI, CHRM1, ACTL6B, AVIL, NOP56, FRMD3, TLCD2, NR3C2, TAF13,
SLC38A2, FOXN2, AQP2, IKZF3, EAF1, ENAM, NPHS1, PAPOLB, NLRP9, RMND5A, FHL5, GADD45B, CDKN2D, DNAJA1, EIF1B, YBX1, SOD2, RRAGC, RYBP, ANXA2, RPN1, MAP1LC3B, YTHDF3, TMED7-TICAM2, ARF4,
HOXC6, PKLR, CFAP20, CPEB2, HYPK, NLRP7, TRIM40, KLHL40, NEK8, TVP23B, BCL10, TMED6, HSPA4, ACTA1, RNF103, LRRC23, PITHD1, DNAJB4, CTNNB1, C1orf162, GPR75, HSPH1, GRIK5, ATP6V1G1, MSH4,
CTNNAL1, PTGR1, KPNA2, XKR7, PAIP2, MAP1LC3B2, IL32, ARG2, KLRD1, SELENOT, SREK1IP1, SKA2, ETS1, SLC6A17, DNAH17, HNRNPC, GALP, FKBP14, GNG5, HNRNPK, AKIRIN2, ATP6V0E1, YWHAG, RNF152, ULBP2,
C2orf92, WASF2, EFCAB5

Down-regulated or lower (1771):
AADAT AARS1 AASDHPPT ABCA3 ABCB10 ABCF2 ABHD12 ABHD17C ABHD2 ABITRAM ABTB3 ACACA ACAD9 ACBD5 ACBD6 ACER2 ACP6 ACTR10 ACTR1A ACTR1B ACVR1B ADAM10 ADAM19 ADAM22 ADCK2
ADGRA3 ADGRG6 ADI1 ADPGK ADSL ADSS2 AFAP1 AFDN AFG3L2 AGBL5 AGGF1 AGO1 AGO4 AGPAT3 AGPAT5 AIF1L AIG1 AKAP1 AKAP13 AKR1A1 AKR7A2 AKTIP ALAD ALCAM ALDH18A1
ALDH1B1 ALDH1L1 ALDH5A1 ALDH6A1 ALDH7A1 ALDH9A1 ALG3 ALG5 ALG6 ALG9 AMER1 AMZ2 ANAPC16 ANAPC4 ANAPC5 ANAPC7 ANGEL1 ANGEL2 ANK3 ANKFY1 ANKH ANKRD27 ANKRD44 ANKS6 ANO6
ANXA4 ANXA6 ANXA7 AP1AR AP1S1 AP3M2 APBB2 APEH APEX1 APEX2 APH1A APOBEC3C APOL6 APPL1 APPL2 ARB2A AREL1 ARF3 ARF5 ARFGAP2 ARFGEF2 ARFIP2 ARHGAP11A ARHGEF11 ARHGEF12
ARHGEF37 ARID2 ARL14EP ARL2BP ARL4C ARL5A ARL6 ARL6IP4 ARL8A ARMC10 ARPC4-TTLL3 ARPIN-AP3S2 ARSD ARSG ARTN ASAH1 ASAP2 ASAP3 ASB13 ASB7 ASDURF ASH2L ASPH ASRGL1 ASS1
ATL3 ATMIN ATP11C ATP5MC1 ATP5MC2 ATP5ME ATP6V0A2 ATP6V0E2 ATP8B1 ATP9A ATPAF1 ATRAID ATXN7L3 AUH AURKB AVEN AXIN2 AZIN1 AZIN2 B3GLCT B4GALT4 B4GAT1 BACE1 BAMBI BANF1
BBS2 BBS4 BCAP29 BCAT2 BCKDHA BCKDHB BCL2L1 BCL2L13 BCL2L2 BCLAF1 BDH1 BDH2 BIRC5 BIVM BLM BLOC1S1 BLOC1S5 BLTP2 BLVRA BMAL2 BMP4 BMPR1A BMPR2 BOD1 BORCS7
BPHL BRD3OS BRD7 BRI3BP BRMS1L BSPRY BTBD3 BTBD7 BTF3L4 BTN3A2 BTN3A3 BUB3 BUD13 C12orf76 C17orf58 C1GALT1C1 C1R C1RL C2CD5 C2orf68 C2orf72 C4orf46 C5orf15 C5orf24 C8orf33
C8orf82 C9orf78 CAB39 CABIN1 CACUL1 CALCOCO2 CALD1 CAMK1D CAMK2G CAMKK2 CAMSAP2 CANT1 CARD8 CARHSP1 CARMIL1 CASC3 CASD1 CASP6 CBX1 CBY1 CCDC25 CCDC69 CCDC88C CCNA2 CCNDBP1
CCNF CCNG1 CCNO CCNY CCPG1 CD226 CD2AP CD36 CD99L2 CDAN1 CDC37L1 CDC42SE1 CDC42SE2 CDC50B CDCA3 CDCA7 CDCA7L CDK2 CDK4 CDK5 CDK5RAP2 CDK5RAP3 CDKN3 CDS2 CEMIP
CENPS-CORT CENPU CENPV CEP104 CEP152 CEP164 CEP250 CEP78 CEP85 CEP89 CEP97 CEPT1 CETN2 CFAP263 CFAP97 CFDP1 CGREF1 CHAF1B CHD1L CHD6 CHDH CHEK1 CHIC1 CHMP4B CHMP7
CHRNA5 CHURC1 CIAPIN1 CILK1 CINP CIPC CIRBP CISD1 CISD3 CKAP2 CKAP4 CKLF CLCC1 CLIC1 CLN6 CLNS1A CLPB CLPTM1L CLSPN CMBL CMTM4 CMTR1 CNDP2 CNOT11 CNOT7
CNOT9 CNPY2 COA1 COG2 COG6 COG8 COMMD7 COMMD9 COPG1 COQ2 COQ9 CORO2A COX15 COX19 CPNE2 CPNE3 CPSF3 CRACD CRBN CREB3L4 CREBL2 CRISPLD2 CRLS1 CROT CRYL1
CS CSNK2B CSTF1 CTDSPL CTNNBIP1 CTPS1 CTPS2 CTSB CTSO CTTNBP2NL CUEDC2 CUL4A CUX1 CXXC5 CYB561D1 CYB5R1 CYB5R4 CYB5R5 CYFIP2 CYP4V2 CYREN DBNL DCAF1 DCAF11 DCAF12
DCAF16 DCAF17 DCAF4 DCAF8 DCBLD1 DCLRE1A DCLRE1B DCTD DCTN1 DCTN2 DCTPP1 DDB1 DDR1 DDX1 DDX27 DDX42 DDX46 DDX50 DECR1 DEDD DEK DELE1 DENND11 DENND1B DENND2D
DEPDC1B DEPTOR DESI2 DFFA DGAT2 DGKE DGLUCY DHDDS DHFR DHRS7 DHRS7B DHTKD1 DHX32 DHX33 DHX40 DICER1 DIP2A DIS3L DIS3L2 DIXDC1 DLAT DMAC1 DMAC2L DNAAF2 DNAJA3
DNAJC10 DNAJC11 DNAJC13 DNAJC14 DNAJC9 DNASE2 DNMT1 DNPEP DOCK5 DOCK8 DOCK9 DPCD DPEP2 DPH5 DPP3 DPY19L1 DPY19L3 DPY19L4 DPYSL2 DRG2 DSCC1 DSN1 DTD1 DTD2 DTWD2
DTX3L DUSP18 DUSP22 DUT DYNC1I1 DYRK4 E2F7 E2F8 ECHDC2 ECHS1 EDAR EDEM3 EDF1 EEF1AKMT2 EEF2K EEF2KMT EFCAB14 EFL1 EFR3A EFTUD2 EGFR EHF EI24 EIF2AK1 EIF2AK4
EIF2B1 EIF2D EIF2S3 EIF3C EIF3K EIF3L EIF4EBP1 EIF6 EIPR1 ELMO2 ELMOD2 ELOVL1 ELOVL6 ELP6 EML4 EMP2 ENDOD1 ENO2 ENOX2 ENPP4 ENPP5 ENSA ENTPD4 EPHA1 EPHX2
EPHX4 EPS15 EPS8 ERAP2 ERBB3 ERCC8 ERG28 ERI3 ERLEC1 ERV3-1 ESCO2 ESD ESRP1 ESYT1 EVA1C EXD2 EXOC1 EXOC2 EXOC4 EXOC5 EXOSC1 EXOSC2 EXOSC3 EXOSC7 EXOSC8
EXTL2 EZH1 FAABTP FAHD1 FAM111A FAM114A1 FAM114A2 FAM133B FAM149A FAM199X FAM20B FAM219B FAM221A FAM89A FAN1 FANCC FANCI FAR2 FARP2 FASTK FBH1 FBXL4 FBXO25 FBXO34 FBXO9
FBXW11 FDPS FDXACB1 FECH FEN1 FERMT1 FEZ2 FGD3 FGFBP1 FGFR2 FIG4 FIS1 FKTN FMNL2 FN3KRP FNBP1L FNIP2 FOXQ1 FOXRED1 FOXRED2 FPGT FTO FUCA1 FXN FYCO1
FYN FZD6 FZD9 GALNT1 GALNT10 GALNT11 GALNT12 GALNT3 GALNT6 GATB GATD1 GATD3 GCA GEMIN2 GEMIN5 GEMIN8 GEN1 GET1 GFOD2 GFUS GGCT GID4 GID8 GIGYF2 GINM1
GINS2 GIT2 GK5 GLCE GLDN GLG1 GLOD4 GLS2 GMCL1 GMPR2 GNAI1 GNAT3 GNAZ GNB1 GNE GNPAT GNPTAB GOLIM4 GOLM2 GORAB GOSR2 GPALPP1 GPAT4 GPBP1L1 GPD1L
GPD2 GPR15 GPR161 GPRASP2 GPRIN2 GPSM2 GRAMD4 GRHL2 GRHL3 GRHPR GRIPAP1 GSTK1 GSTM4 GSTO2 GSTZ1 GTF2H3 GTF2I GTF3A GTF3C2 GTF3C6 GTPBP8 H1-2 H1-4 H2AC11 H2AC12
H2AC14 H2AC20 H2AC21 H2AC6 H2AC7 H2BC11 H2BC13 H2BC17 H2BC4 H2BC5 H2BC9 H3C7 H4C15 HACE1 HADH HAUS4 HAUS7 HDAC3 HDAC8 HDDC2 HDGF HEATR3 HEBP2 HEMK2 HERC2
HERC6 HIBADH HIBCH HILPDA HIP1 HJURP HLCS HMGB1 HMGB2 HMGCL HMGN2 HMGN3 HMGN4 HMGXB4 HNF1A HNF4G HNRNPL HNRNPLL HNRNPR HNRNPU HOMEZ HOXA10 HOXA9 HOXB8 HOXB9
HP1BP3 HPGD HPS4 HRNR HSD17B4 HSDL1 HSDL2 HSPA12A IARS1 IARS2 IBTK ICMT IDH1 IDH2 IFIH1 IFIT2 IFIT5 IFRD2 IFT122 IFT56 IGSF3 IKBKB IKBKG IL17RD IL20RA
IMMT IMP4 IMPA2 IMPACT IMPDH2 INAFM2 ING4 INPP4A INSIG2 INTS14 INTS3 INTS7 INTS9 IPO8 IPO9 IPPK IQGAP1 IRF6 ISCA2 ISCU ISY1-RAB43 ITCH ITGAV ITGB1BP1 ITPRID2
ITPRIPL2 IVD JAK1 JPT2 KANSL1 KAT14 KAT5 KATNBL1 KBTBD11 KCNE3 KCTD15 KDELR2 KDM4A KDM7A KHDRBS1 KHK KIAA0319L KIAA1549 KIAA1586 KIF13A KIF13B KIF21A KIF2C KIF3A KIF3B
KIF4A KIFAP3 KLHDC2 KLHDC3 KLHDC8A KLHL2 KLHL23 KLHL27 KLHL36 KLHL42 KLHL9 KNOP1 KNSTRN KPNB1 KRIT1 KRTCAP2 L3MBTL2 LAD1 LAMP3 LAMTOR4 LANCL1 LAP3 LARS1 LCMT1 LDAF1
LDAH LDHD LDLR LDLRAP1 LGALS3 LIAT1 LIF LIMCH1 LMBRD2 LMNB1 LNPEP LNPK LONP2 LPCAT2 LPGAT1 LRIG3 LRP8 LRR1 LRRC41 LRRC8D LSM11 LSM4 LSM5 LTA4H LTBR
LYPD6 LYRM2 LYRM7 MACC1 MACROD2 MACROH2A1 MAGED2 MAGEF1 MAIP1 MAN1A1 MAN2B2 MANEA MANEAL MAP3K20 MAP3K5 MAP3K7 MAP4K4 MAP7 MAP7D3 MAPK1 MAPK13 MAPKAPK3 MAPKAPK5 MARCHF2 MARCHF5
MARCHF6 MARCHF8 MAT2B MATN2 MAU2 MAVS MBOAT1 MBTPS1 MCCC2 MCM10 MCM3 MCM3AP MCM4 MCM6 MCMBP MCRS1 MCU MEA1 MED20 MED28 MEGF9 MELK MEST METAP1 METAP1D
METTL16 METTL9 MFSD6 MGAT4B MGAT5 MIA3 MICAL2 MIGA1 MIMS2 MIPEP MKKS MLF2 MLLT3 MLPH MLXIPL MMAB MMD MMS19 MMS22L MMUT MOCS2 MPC1 MPG MPHOSPH6 MPP3
MPP7 MPPE1 MPZL1 MREG MRGBP MRPL11 MRPL16 MRPL17 MRPL20 MRPL23 MRPL40 MRPL43 MRPL49 MRPL58 MRPS10 MRPS11 MRPS15 MRPS16 MRPS26 MRPS27 MRPS35 MRPS7 MRS2 MSANTD4 MSH2
MSI2 MSL3 MSL3B MSRB1 MSX2 MTA3 MTFR1 MTFR1L MTHFD1 MTHFD1L MTHFSD MTMR1 MTMR12 MTMR14 MTMR2 MTMR4 MTOR MTR MTURN MTX1 MYB MYC MYCBP MYCBP2 MYO5C
NAA30 NAA35 NAA40 NADSYN1 NAE1 NAGA NAPG NAT10 NBPF3 NCAPD3 NCAPG NCAPH NCBP1 NCBP3 NCOA2 NCOA7 NDC1 NDP NDRG2 NDRG3 NDUFA8 NDUFB10 NDUFS2 NDUFV1 NDUFV3
NECAP2 NECTIN4 NEDD1 NEDD8 NEIL2 NEK2 NEK4 NEK9 NEO1 NEURL1B NF2 NFATC2IP NGLY1 NHLRC2 NHLRC3 NHP2 NHSL1 NIN NIPAL2 NIPAL3 NIPSNAP1 NIPSNAP2 NKD1 NLE1 NLN
NLRP2B NME6 NMI NNT NOA1 NOB1 NOL7 NONO NOP14 NOP9 NOTCH2 NPM3 NPNT NR2C2 NRAS NSMAF NSMCE1 NSMCE4A NSUN4 NSUN7 NT5C3B NT5DC1 NTAQ1 NTPCR NUB1
NUBPL NUCKS1 NUDCD3 NUDT16 NUDT4 NUF2 NUP107 NUP205 NUP43 NXPE3 NXT1 OAS3 OCRL OS9 OSBPL1A OSGEP OTUD4 OTULIN OTULINL OXA1L OXCT1 OXR1 OXSM OXSR1 P2RY2
P3H4 PA2G4 PABIR1 PACC1 PAGR1 PAICS PAIP1 PANK1 PAQR3 PAQR4 PARD3B PARK7 PARL PARP1 PARP12 PAWR PBK PBRM1 PBX2 PCBD1 PCBD2 PCCB PCLAF PCMTD2 PCTP
PDAP1 PDCD2 PDE4B PDE5A PDE7A PDHA1 PDHB PDIA5 PDIK1L PDS5A PDSS1 PDXDC1 PEBP1 PEF1 PET117 PEX11A PEX11B PEX2 PEX26 PEX5 PEX7 PFN2 PGAM5 PGAP2 PGM1
PHACTR2 PHB1 PHB2 PHETA2 PHF19 PHF6 PHGDH PHKA1 PHKA2 PHKB PI4K2B PIGN PIGW PIGX PIGY PIKFYVE PIMREG PIR PITPNA PITPNC1 PITRM1 PKP2 PKP4 PLA2G12A PLCB2
PLD2 PLEK2 PLEKHA1 PLEKHA2 PLEKHA3 PLEKHA8 PLIN4 PLK4 PLPP6 PLSCR1 PM20D1 PMPCA PNKD PNPO POC1A POC1B POFUT1 POGK POGLUT3 POLA2 POLD3 POLDIP2 POLR1A POLR1B POLR1E
POLR2D POLR2I POLR2M POLR3B POLR3GL POP7 POT1 PPARA PPCS PPFIA1 PPFIBP1 PPIC PPIL1 PPIP5K1 PPIP5K2 PPP1R26 PPP1R8 PPP1R9A PPP3CB PPP5C PRC1 PRDM4 PRDX3 PRELID3B PRG2
PRKAB1 PRKAR2B PRKD2 PRKX PRMT2 PRMT5 PRMT6 PRNP PROM1 PRPF6 PRR13 PRR15 PRR15L PRUNE1 PRXL2A PSAT1 PSD4 PSIP1 PSMB8 PSMC5 PSMD4 PSME1 PSME3 PSME3IP1 PSMG1
PSMG3 PSMG4 PSPH PSRC1 PTDSS1 PTGER2 PTGFRN PTGR3 PTPMT1 PTPN3 PTPN4 PTPN9 PTPRA PTPRF PTPRG PTPRU PWP2 PXMP2 PXMP4 PXYLP1 PYGL PYM1 PYURF QARS1 QDPR
QNG1 RAB11FIP2 RAB19 RAB25 RAB27B RAB28 RAB29 RAB33B RAB3GAP1 RAB3IP RAB40B RAB5B RABEPK RABGAP1L RAD17 RAD51D RALGPS2 RAN RANBP1 RANBP3 RAPGEF1 RASA3 RASGRP1 RAVER2 RBBP7
RBBP9 RBCK1 RBL2 RBM41 RBM4B RBMX2 RCAN3 RCBTB1 RCN1 RCOR1 RDH13 RDH14 REPS1 REPS2 RER1 RETREG1 RETREG2 RETSAT REXO4 RFC2 RFC3 RFC5 RFX5 RFXANK RHNO1
RHOG RHOT1 RHOU RIMKLA RIOX1 RIOX2 RMDN1 RMI2 RMND5B RMP64 RNASEH2A RNF128 RNF130 RNF14 RNF144A RNF157 RNF170 RNF187 RNF20 RNF216 RNF34 RNF41 RNF43 RNF7 RNF8
RNFT2 ROBO1 RORA RP9 RPE RPGRIP1L RPP21 RPP25L RPS6KA2 RPUSD4 RRAD RRAGB RRM2 RRP36 RRP7A RSAD1 RSPH3 RSPRY1 RTF1 RTKN RTKN2 RTL10 RTL6 RUFY1 RUVBL1
RWDD2B RWDD3 RWDD4 S100PBP SAAL1 SACK1F SAE1 SAMD5 SAMM50 SAP30L SARS1 SCAI SCAMP1 SCAMP2 SCARB2 SCCPDH SCD SCFD2 SCMH1 SEC22C SEL1L SEL1L3 SELENOH SEMA4F SENP1
SEPHS1 SEPTIN8 SERAC1 SERPINB6 SESTD1 SETD6 SETD7 SFT2D2 SFXN4 SGK3 SGPP2 SH2D4A SH3D19 SH3GLB2 SH3PXD2B SH3RF1 SH3YL1 SHMT2 SHROOM3 SIGMAR1 SIL1 SKA1 SKAP2 SKIC3 SKIC8
SLC11A2 SLC12A2 SLC12A8 SLC16A9 SLC17A5 SLC1A1 SLC1A4 SLC1A5 SLC20A2 SLC25A12 SLC25A24 SLC25A26 SLC25A28 SLC27A2 SLC30A5 SLC30A6 SLC30A9 SLC35A3 SLC35A5 SLC35C1 SLC35D2 SLC35E2B SLC35G1 SLC37A4 SLC38A5
SLC39A11 SLC40A1 SLC43A3 SLC44A1 SLC44A2 SLC46A3 SLC49A4 SLC5A6 SLC66A3 SLC7A1 SLC9A7 SLF2 SLX4IP SMAD1 SMAD9 SMAGP SMARCAL1 SMARCC1 SMARCC2 SMARCD1 SMARCD2 SMARCD3 SMARCE1 SMC1A SMIM12
SMIM13 SMIM19 SMIM7 SMURF2 SMYD5 SNAPIN SND1 SNRNP25 SNRNP48 SNRPD2 SNTB1 SNUPN SNX10 SNX12 SNX13 SNX17 SNX19 SNX24 SNX4 SORD SORL1 SORT1 SPC24 SPC25 SPECC1L
SPICE1 SPIDR SPIN2B SPOPL SPRYD3 SPTBN2 SPTLC2 SPTSSB SQLE SQOR SRD5A1 SRI SSH1 SSRP1 STAMBP STARD7 STEAP2 STEAP3 STIM1 STK4 STOX1 STRBP STRIP1 STRIP2 STT3A
STT3B STUB1 STX2 STX7 STXBP5 STXBP6 STYX STYXL1 SUCLG1 SUDS3 SUMF1 SUMO2 SUPT16H SVIP SYCP2 SYK SYNGAP1 SYNGR2 SYNJ2BP SYS1 SYT1 TACR1 TAF15 TANC1 TAPT1
TARS2 TATDN2 TATDN3 TAX1BP3 TBC1D1 TBC1D14 TBC1D16 TBC1D20 TBC1D2B TBC1D30 TBC1D9B TBCB TCAIM TCF19 TCFL5 TCOF1 TCP11L1 TDO2 TEN1 TEX2 TEX261 TFDP1 TFIP11 TGFBRAP1 TGIF2
THADA THG1L THOC1 THOC7 THRAP3 THSD4 THUMPD1 TIA1 TIMM10B TIMM21 TINF2 TIPRL TJP2 TK2 TLCD3A TLN2 TM7SF3 TM9SF1 TMA16 TMBIM4 TMC5 TMCO4 TMED10 TMED7 TMED8
TMEM106B TMEM106C TMEM127 TMEM128 TMEM14B TMEM164 TMEM177 TMEM18 TMEM181 TMEM184C TMEM203 TMEM209 TMEM237 TMEM243 TMEM248 TMEM250 TMEM35B TMEM43 TMEM62 TMEM63B TMEM69 TMEM97 TMEM98 TMEM9B TMLHE
TMOD2 TMPO TMPRSS4 TNFRSF19 TNFRSF1A TNFSF15 TNS3 TOM1L1 TOMM22 TOMM40L TOMM6 TOMM70 TOP2B TOPBP1 TPGS2 TPRG1L TRAK1 TRAK2 TRAP1 TRAPPC10 TRAPPC11 TRAPPC2 TRIB3 TRIM16 TRIM2
TRIM27 TRIM32 TRIM35 TRIM38 TRIM4 TRIM44 TRIM65 TRIM8 TRIOBP TRIP13 TRMT2B TRUB2 TSC22D1 TSEN15 TSEN2 TSHZ1 TSKU TSPAN2 TSPAN3 TSPAN5 TSTD1 TSTD2 TTC19 TTC22 TTC23
TTC38 TTC8 TTC9 TTF1 TTF2 TTLL11 TTLL4 TTPAL TTYH2 TUBB TUBGCP3 TXLNA TXNDC11 TXNDC5 TYMS TYW3 UBAC1 UBAC2 UBALD2 UBE2E3 UBE2J1 UBE2L6 UBE2Q2 UBE2T UBE3B
UBE3C UBL7 UBP1 UBQLN4 UBR7 UBTD2 UBTF UBXN2B UCHL5 UCK2 UCKL1 UGT8 UNC119B UNC13B UNG UPF3A UQCC2 URB2 URM1 UROS USH1C USP28 USP30 USP6NL UTP25
VANGL1 VEZT VIPR1 VKORC1 VKORC1L1 VMA22 VPS13C VPS16 VPS25 VPS26B VPS29 VPS36 VPS39 VPS41 VPS4A VPS50 VRK2 VSIG10 VSNL1 VTI1A VTI1B VWA2 VWA5A WASHC3 WASHC5
WDFY1 WDR11 WDR41 WDR5 WDR59 WDR7 WDR70 WDR72 WDR76 WDR77 WDR91 WRNIP1 WWOX XK XPNPEP1 XPO5 XPO7 XXYLT1 YEATS2 YIPF3 YIPF6 YWHAB ZBED1 ZBED2 ZBED4
ZBED5 ZBTB14 ZBTB24 ZBTB25 ZBTB26 ZBTB3 ZBTB33 ZBTB7C ZDHHC13 ZDHHC16 ZDHHC21 ZDHHC23 ZDHHC3 ZDHHC4 ZDHHC5 ZDHHC6 ZDHHC9 ZFP1 ZFP62 ZFP90 ZFYVE19 ZFYVE21 ZFYVE9 ZHX3 ZKSCAN2
ZMAT3 ZMYND11 ZMYND19 ZNF12 ZNF133 ZNF17 ZNF18 ZNF180 ZNF185 ZNF195 ZNF197 ZNF202 ZNF232 ZNF248 ZNF3 ZNF32 ZNF337 ZNF33A ZNF33B ZNF343 ZNF367 ZNF416 ZNF45 ZNF496 ZNF510
ZNF552 ZNF584 ZNF627 ZNF629 ZNF655 ZNF664 ZNF689 ZNF704 ZNF74 ZNF740 ZNF770 ZNF786 ZNF792 ZNHIT6 ZNRF3 ZRANB3 ZSCAN26 ZSCAN29 ZWINT ZYG11B ZZZ3

Study: GSE89154
